Set: Erdafitinib _SHP-77
Species: Homo sapiens
Database: Harmonizome dataset Tahoe Therapeutics Tahoe 100M Perturbation Atlas
Description: Erdafitinib perturbation in SHP-77 cell line (Tahoe Therapeutics)
Set type: drug perturbation
Association: gene-drug perturbation associations by differential expression of gene following drug perturbation
Measurement: gene expression by RNA-seq

Increased expression (100):
- HSP90AA1 (heat shock protein 90 alpha family class A member 1)
- MCL1 (MCL1 apoptosis regulator, BCL2 family member)
- HSP90AB1 (heat shock protein 90 alpha family class B member 1)
- SNAP25 (synaptosome associated protein 25)
- NR3C1 (nuclear receptor subfamily 3 group C member 1)
- NDRG1 (N-myc downstream regulated 1)
- ENO1 (enolase 1)
- MYH9 (myosin heavy chain 9)
- PDIA6 (protein disulfide isomerase family A member 6)
- HNRNPA1 (heterogeneous nuclear ribonucleoprotein A1)
- EEF2 (eukaryotic translation elongation factor 2)
- CHGB (chromogranin B)
- SET (SET nuclear proto-oncogene)
- PDE10A (phosphodiesterase 10A)
- DST (dystonin)
- HMGB3 (high mobility group box 3)
- KTN1 (kinectin 1)
- SMC1A (structural maintenance of chromosomes 1A)
- CPE (carboxypeptidase E)
- HSPD1 (heat shock protein family D (Hsp60) member 1)
- ASPH (aspartate beta-hydroxylase)
- RPL7 (ribosomal protein L7)
- SMOC1 (SPARC related modular calcium binding 1)
- GBE1 (1,4-alpha-glucan branching enzyme 1)
- TPM3 (tropomyosin 3)
- PABPC1 (poly(A) binding protein cytoplasmic 1)
- EFNA5 (ephrin A5)
- RPL37A (ribosomal protein L37a)
- SPTBN1 (spectrin beta, non-erythrocytic 1)
- EIF4G1 (eukaryotic translation initiation factor 4 gamma 1)
- FAM13A (family with sequence similarity 13 member A)
- VGF (VGF nerve growth factor inducible)
- FAT1 (FAT atypical cadherin 1)
- PLOD2 (procollagen-lysine,2-oxoglutarate 5-dioxygenase 2)
- BNIP3L (BCL2 interacting protein 3 like)
- HIVEP2 (HIVEP zinc finger 2)
- APLP2 (amyloid beta precursor like protein 2)
- SRRM2 (serine/arginine repetitive matrix 2)
- LPP (LIM domain containing preferred translocation partner in lipoma)
- PCBP2 (poly(rC) binding protein 2)
- MACF1 (microtubule actin crosslinking factor 1)
- FTH1 (ferritin heavy chain 1)
- RPL23 (ribosomal protein L23)
- ERRFI1 (ERBB receptor feedback inhibitor 1)
- DNAJC5 (DnaJ heat shock protein family (Hsp40) member C5)
- MPRIP (myosin phosphatase Rho interacting protein)
- EEF1A1 (eukaryotic translation elongation factor 1 alpha 1)
- LCOR (ligand dependent nuclear receptor corepressor)
- CTNNB1 (catenin beta 1)
- MDGA2 (MAM domain containing glycosylphosphatidylinositol anchor 2)
- NFAT5 (nuclear factor of activated T cells 5)
- IGFBP5 (insulin like growth factor binding protein 5)
- HSPA8 (heat shock protein family A (Hsp70) member 8)
- YWHAZ (tyrosine 3-monooxygenase/tryptophan 5-monooxygenase activation protein zeta)
- HSPA9 (heat shock protein family A (Hsp70) member 9)
- RPS17 (ribosomal protein S17)
- NPM1 (nucleophosmin 1)
- VEGFA (vascular endothelial growth factor A)
- SETX (senataxin)
- FLNB (filamin B)
- MCTP1 (multiple C2 and transmembrane domain containing 1)
- NEDD4L (NEDD4 like E3 ubiquitin protein ligase)
- RPS27 (ribosomal protein S27)
- HUWE1 (HECT, UBA and WWE domain containing E3 ubiquitin protein ligase 1)
- MSN (moesin)
- RPS3 (ribosomal protein S3)
- RPS6 (ribosomal protein S6)
- PHLDA1 (pleckstrin homology like domain family A member 1)
- ST18 (ST18 C2H2C-type zinc finger transcription factor)
- TMED2 (transmembrane p24 trafficking protein 2)
- TSHZ2 (teashirt zinc finger homeobox 2)
- RPS8 (ribosomal protein S8)
- ELL2 (elongation factor for RNA polymerase II 2)
- PLCB1 (phospholipase C beta 1)
- SCG2 (secretogranin II)
- ZMAT4 (zinc finger matrin-type 4)
- CD55 (CD55 molecule (Cromer blood group))
- STAT1 (signal transducer and activator of transcription 1)
- RPS12 (ribosomal protein S12)
- RPL3 (ribosomal protein L3)
- LDHA (lactate dehydrogenase A)
- RPL30 (ribosomal protein L30)
- EEF1G (eukaryotic translation elongation factor 1 gamma)
- PRKDC (protein kinase, DNA-activated, catalytic subunit)
- CALR (calreticulin)
- DOCK5 (dedicator of cytokinesis 5)
- CCT5 (chaperonin containing TCP1 subunit 5)
- ZFHX3 (zinc finger homeobox 3)
- EZR (ezrin)
- SFTPA2 (surfactant protein A2)
- FMNL2 (formin like 2)
- HNRNPDL (heterogeneous nuclear ribonucleoprotein D like)
- YBX1 (Y-box binding protein 1)
- HNRNPA2B1 (heterogeneous nuclear ribonucleoprotein A2/B1)
- USP9X (ubiquitin specific peptidase 9 X-linked)
- CSNK1A1 (casein kinase 1 alpha 1)
- RNASE12 (ribonuclease A family member 12 (inactive))
- SVIL (supervillin)
- NRDC (nardilysin convertase)
- EIF5 (eukaryotic translation initiation factor 5)

Decreased expression (100):
- PTMA (prothymosin alpha)
- KCND2 (potassium voltage-gated channel subfamily D member 2)
- HSPA5 (heat shock protein family A (Hsp70) member 5)
- NALF1 (NALCN channel auxiliary factor 1)
- TENT5A (terminal nucleotidyltransferase 5A)
- SNTG1 (syntrophin gamma 1)
- PEG10 (paternally expressed 10)
- GPC5 (glypican 5)
- CALCA (calcitonin related polypeptide alpha)
- GNAS (GNAS complex locus)
- NIPBL (NIPBL cohesin loading factor)
- FOXC1 (forkhead box C1)
- G2E3 (G2/M-phase specific E3 ubiquitin protein ligase)
- AGBL4 (AGBL carboxypeptidase 4)
- TOP2A (DNA topoisomerase II alpha)
- H1-0 (H1.0 linker histone)
- RAD21 (RAD21 cohesin complex component)
- NCOR1 (nuclear receptor corepressor 1)
- IGFBP2 (insulin like growth factor binding protein 2)
- ANKHD1 (ankyrin repeat and KH domain containing 1)
- ROBO1 (roundabout guidance receptor 1)
- GAPDH (glyceraldehyde-3-phosphate dehydrogenase)
- RIT2 (Ras like without CAAX 2)
- MIS18BP1 (MIS18 binding protein 1)
- WDR45B (WD repeat domain 45B)
- NUCKS1 (nuclear casein kinase and cyclin dependent kinase substrate 1)
- DEK (DEK proto-oncogene)
- ESRRG (estrogen related receptor gamma)
- SLC7A2 (solute carrier family 7 member 2)
- DGKB (diacylglycerol kinase beta)
- PCDH9 (protocadherin 9)
- ARL6IP1 (ARL6 interacting reticulophagy regulator 1)
- NIPSNAP2 (nipsnap homolog 2)
- TPT1 (tumor protein, translationally-controlled 1)
- TUBB (tubulin beta class I)
- SSR2 (signal sequence receptor subunit 2)
- WSB1 (WD repeat and SOCS box containing 1)
- CACNA2D1 (calcium voltage-gated channel auxiliary subunit alpha2delta 1)
- AP3B1 (adaptor related protein complex 3 subunit beta 1)
- HMGB1 (high mobility group box 1)
- STXBP5 (syntaxin binding protein 5)
- KBTBD2 (kelch repeat and BTB domain containing 2)
- PRKD1 (protein kinase D1)
- MKI67 (marker of proliferation Ki-67)
- THOC2 (THO complex subunit 2)
- RPS21 (ribosomal protein S21)
- KCTD8 (potassium channel tetramerization domain containing 8)
- NSD3 (nuclear receptor binding SET domain protein 3)
- CAMTA1 (calmodulin binding transcription activator 1)
- TMSB4X (thymosin beta 4 X-linked)
- ARB2A (ARB2 cotranscriptional regulator A)
- PTCHD4 (patched domain containing 4)
- HP1BP3 (heterochromatin protein 1 binding protein 3)
- RBM25 (RNA binding motif protein 25)
- SCD (stearoyl-CoA desaturase)
- CADM1 (cell adhesion molecule 1)
- ZBTB20 (zinc finger and BTB domain containing 20)
- NRN1 (neuritin 1)
- TUBA1B (tubulin alpha 1b)
- CNOT2 (CCR4-NOT transcription complex subunit 2)
- HNRNPL (heterogeneous nuclear ribonucleoprotein L)
- IRF2BP2 (interferon regulatory factor 2 binding protein 2)
- PPIB (peptidylprolyl isomerase B)
- RPL38 (ribosomal protein L38)
- KPNB1 (karyopherin subunit beta 1)
- STRBP (spermatid perinuclear RNA binding protein)
- ZCCHC2 (zinc finger CCHC-type containing 2)
- CHCHD2 (coiled-coil-helix-coiled-coil-helix domain containing 2)
- XPO7 (exportin 7)
- SLC5A3 (solute carrier family 5 member 3)
- NF1 (neurofibromin 1)
- PAN3 (poly(A) specific ribonuclease subunit PAN3)
- ACTG1 (actin gamma 1)
- C5orf22 (chromosome 5 open reading frame 22)
- GAS2L3 (growth arrest specific 2 like 3)
- LAPTM4B (lysosomal protein transmembrane 4 beta)
- UQCRB (ubiquinol-cytochrome c reductase binding protein)
- SMC4 (structural maintenance of chromosomes 4)
- GNB1 (G protein subunit beta 1)
- ZFR (zinc finger RNA binding protein)
- APBB2 (amyloid beta precursor protein binding family B member 2)
- RPL6 (ribosomal protein L6)
- CD99L2 (CD99 molecule like 2)
- NFIA (nuclear factor I A)
- FAM162A (family with sequence similarity 162 member A)
- CEP95 (centrosomal protein 95)
- KNL1 (kinetochore scaffold 1)
- ECT2 (epithelial cell transforming 2)
- LCORL (ligand dependent nuclear receptor corepressor like)
- H3-3B (H3.3 histone B)
- MT1X (metallothionein 1X)
- MAP3K2 (mitogen-activated protein kinase kinase kinase 2)
- ZNF804A (zinc finger protein 804A)
- TRA2A (transformer 2 alpha homolog)
- PCCA (propionyl-CoA carboxylase subunit alpha)
- RRBP1 (ribosome binding protein 1)
- ACBD6 (acyl-CoA binding domain containing 6)
- SMYD3 (SET and MYND domain containing 3)
- KANTR (KANTR integral membrane protein)
- CKAP5 (cytoskeleton associated protein 5)
